Organism: Rattus norvegicus
Source: Enrichr library TG GATES 2020
Set type: genes differentially expressed in rat or human cells and tissues after a compound
Resource: https://toxico.nibiohn.go.jp/english/

Genes (256):
Usp2, Cars1, Hopx, Akr1c14, Slc25a15, Zdhhc23, Alas2, Pla2g12a, Synpo, ZFP750, Cyp4b1, Cmtm6, Zfp189, Slc2a5, Cotl1, Tmem17, Cemip, Kifc2, Pxylp1, Exosc5, Crem, Hltf, Lenep, Klf13, Pptc7,
Sdc4, Dbr1, Ccnd1, Acer2, Plin2, Adipor2, Tp53i13, Veph1, Acmsd, Chac1, Hspa4, Wwc1, Got1, Nrip1, Cgn, Mybl1, Pard3, Chd1l, Chmp4c, R3hdm2, Lin7a, Onecut2, Pde8a, Cadm1, Tjp1,
Gpt, Gpd2, Cxcl12, Nipal2, Bdh1, Tnfaip8l1, Cep70, Rgs5, Smco4, Slc7a2, Pclaf, Cc2d2a, Ndufaf4, Trio, Hes1, Wasl, Id2, Aldh5a1, Klf15, Etfrf1, Adamts9, Ubac1, Nt5e, Dipk1c, Dnaaf9,
Sesn1, Ccna2, Tmem263, RT1-CE1, LOC100909491, Arhgef19, Eri2, Ptprf, Cdc37l1, LOC102552343, Sgf29, Nav2, Ankrd27, Polg2, Map7d1, Mlc1, Tbl1x, Csrp1, Gstt3, Nudt4, Gbgt1, Shld2, Foxa3, Caprin2, Pgrmc2,
Dnm1l, Lpin1, Kcnh1, Dguok, Ldaf1, Asf1a, Golm1, C5l1, Hdac2, Nfil3, Oaf, Trim36, Flad1, Slc34a2, Rapgef4, Gpcpd1, Mbnl2, Fam13b, L3hypdh, Gclm, Xiap, Hyls1, Antxr2, Asl, Spsb4,
Sgk1, Nrep, Fbxo27, Retreg1, Rgs4, Gas6, Cenpk, Ptgfr, Spata13, Fabp7, Adgrf5, Ugp2, Fkbp5, Proser2, Palmd, Cks2, Slc2a1, Cdk1, Prkar2a, Slc17a2, Nr1h4, Cbx2, Mtss1, Otub2, Tcf19,
Nmnat3, Ext1, Slc16a10, Slc13a4, Irx1, Chka, Pkdcc, Atp6v0e1, Npas2, Zfpm1, Prodh1, Sds, Ablim3, Tsc22d1, Helz2, Ltbp4, Plxna2, Pklr, H6pd, Ell2, Pfkfb1, Actn1, Tom1l2, Cldn25, Lgalsl,
Tfrc, Sall1, Plpbp, Zdhhc2, Slc25a23, Il6r, Ecpas, Arhgef26, LOC102546432, Mdh1, Ppp1r10, Smagp, Hhex, Cobl, Pdcd4, Ttc8, Gtpbp4, Spring1, Cdc42ep4, Ifgga2l1, Ackr4, Fnip2, Sirpa, Phf6, Por,
Baiap2l1, Rprm, Nfyb, Adamts7, Gpd1l, Ak4, Slc25a32, Cdc50b, Cdkn3, Thrb, Slc41a3, Bnip3, Klf9, Ptdss2, C2h4orf46, Phlda3, Tdo2, Msh3, Slc13a5, Lrp5, Tmem144, Aplp2, Edem1, Rt1-ec2, Dipk2a,
Mcrip2, Extl1, Paqr7, Nim1k, Acsm3, Rb1, Inhba, Ppm1k, Gadd45g, Gucy1b2, Nr1i2, Mfhas1, Prkaca, Rab22a, Atp1b1, Duoxa1, Pim3, Crot, Itga1, Hycc2, Nectin2, Spon2, Irf2bp2, Fgfr2, Myc,
Myo1b, Tmed7, Paqr9, Lin7c, Klf12, ALDR5

Gene list: 6hr disopyramide
